Organism: Homo sapiens
Source: Enrichr library LINCS L1000 Chem Pert
Set type: genes differentially expressed after treatment with a drug or compound
Resource: https://clue.io/

Up-regulated or higher (101):
ACAA2, ADA, ADH5, ADO, AFF1, AKAP13, ALDH6A1, AP3S2, APBB2, APOE, APOF, ARHGEF17, ARHGEF7, ARRB2, ATF7IP, ATN1, ATP2B4, ATXN3L, ATXN7L1, BABAM2, BAG4, BHLHE40, BIN3, BLNK, BLOC1S1,
BNC2, C1orf56, C5, CASKIN2, CASP6, CCDC144A, CCHCR1, CCL11, CCL17, CD84, CD93, CENPN, CFAP68, CFH, CFLAR, CIB2, CINP, COG2, CRB1, CREBBP, CST8, CTDSP2, CYLD, DBP, DCUN1D4,
DDB1, DDX19A, DHX38, DPM2, EPN2, EPS15, ERG, FASTKD1, FBXO11, FUBP1, GPC4, GULP1, HEMK1, HESX1, HEXA, HIF1A, ICOS, IFT81, IL17RC, INVS, ITGA10, JMJD7, KAZN, KDM4C, LCN2,
LIMCH1, LOC100499177, LOXL1, MBNL1, ME2, MNAT1, MOG, MSX1, NEUROG3, NOL3, NPRL3, NRXN2, NUBP2, P2RY13, PKIG, PLS1, PSTPIP2, PWP1, RAB27A, RASGRF1, RNF34, SYNE2, TAPBPL, TM4SF1, TRAPPC3,
WSB1

Down-regulated or lower (83):
ACOT13, ADAMTS7, AKR1C1, ANKRD27, ANKRD36BP2, APAF1, ARHGAP26, ARHGDIB, ARHGEF40, ATP5MJ, ATP5PF, ATXN2L, B4GALT7, BBIP1, BTN3A1, C2CD2, CALU, CASP10, CD164, CD47, CD84, CD86, CDH18, CDKL5, CFLAR,
CIAO3, CIC, CLDN9, CNIH1, COL5A1, DAXX, DBN1, DDX17, DEGS1, DENR, DHRS11, DMC1, DOP1A, DUSP3, EDA2R, EGFR, EIF4G1, ELMO1, FAM234B, FERMT2, FRAT1, FRAT2, GFI1B, GK, GMIP,
GNL3L, GP9, GPATCH3, GPLD1, GRID2, GRK3, GSTA1, GTF2A1, GTPBP4, HROB, ITGB5, KDM3A, KRTAP2-4, LAGE3, MICALL1, MYL9, NALF2, OXCT1, PLEKHH3, PLXNA1, PSME2, RPL18, RPN1, RRP12, SIKE1,
SMNDC1, SPTAN1, SSTR3, STAT5B, TFDP1, TJAP1, WASF3, ZSCAN2

Gene set: CPC002 VCAP 24H-medrysone-10.0
